Organism: Homo sapiens
Source: Enrichr library LINCS L1000 Chem Pert
Set type: genes differentially expressed after treatment with a drug or compound
Resource: https://clue.io/

Up-regulated or higher (145):
- ABL1 (ABL proto-oncogene 1, non-receptor tyrosine kinase)
- ACVR1 (activin A receptor type 1)
- ADAMTS8 (ADAM metallopeptidase with thrombospondin type 1 motif 8)
- ADCY2 (adenylate cyclase 2)
- ADCYAP1 (adenylate cyclase activating polypeptide 1)
- ADH1B (alcohol dehydrogenase 1B (class I), beta polypeptide)
- ADSS2 (adenylosuccinate synthase 2)
- AK2 (adenylate kinase 2)
- AKR1B1 (aldo-keto reductase family 1 member B)
- AKR1C2 (aldo-keto reductase family 1 member C2)
- AKT1 (AKT serine/threonine kinase 1)
- APC2 (APC regulator of Wnt signaling pathway 2)
- APEH (acylaminoacyl-peptide hydrolase)
- APOE (apolipoprotein E)
- APOO (apolipoprotein O)
- ARHGAP19 (Rho GTPase activating protein 19)
- ARHGAP22 (Rho GTPase activating protein 22)
- ARHGAP28 (Rho GTPase activating protein 28)
- ARHGEF3 (Rho guanine nucleotide exchange factor 3)
- ARHGEF7 (Rho guanine nucleotide exchange factor 7)
- ARID1A (AT-rich interaction domain 1A)
- ARL6IP4 (ARF like GTPase 6 interacting protein 4)
- ASIC2 (acid sensing ion channel subunit 2)
- ASMTL (acetylserotonin O-methyltransferase like)
- ASXL2 (ASXL transcriptional regulator 2)
- ATF4 (activating transcription factor 4)
- ATP11B (ATPase phospholipid transporting 11B (putative))
- ATXN10 (ataxin 10)
- ATXN2L (ataxin 2 like)
- BAP1 (BRCA1 associated deubiquitinase 1)
- BATF (basic leucine zipper ATF-like transcription factor)
- BCAT1 (branched chain amino acid transaminase 1)
- BIRC2 (baculoviral IAP repeat containing 2)
- BTD (biotinidase)
- C11orf71 (chromosome 11 open reading frame 71)
- C5 (complement C5)
- CA12 (carbonic anhydrase 12)
- CACNG4 (calcium voltage-gated channel auxiliary subunit gamma 4)
- CACNG5 (calcium voltage-gated channel auxiliary subunit gamma 5)
- CACYBP (calcyclin binding protein)
- CAPZA2 (capping actin protein of muscle Z-line subunit alpha 2)
- CASP10 (caspase 10)
- CASP6 (caspase 6)
- CBFA2T2 (CBFA2/RUNX1 partner transcriptional co-repressor 2)
- CBLL1 (Cbl proto-oncogene like 1)
- CCDC144A (coiled-coil domain containing 144A)
- CCDC59 (coiled-coil domain containing 59)
- CCL17 (C-C motif chemokine ligand 17)
- CCL25 (C-C motif chemokine ligand 25)
- CD3E (CD3 epsilon subunit of T-cell receptor complex)
- CD40 (CD40 molecule)
- CDC14A (cell division cycle 14A)
- CDC42EP1 (CDC42 effector protein 1)
- CDH3 (cadherin 3)
- CDKN2D (cyclin dependent kinase inhibitor 2D)
- CENPS (centromere protein S)
- CEP72 (centrosomal protein 72)
- CEP76 (centrosomal protein 76)
- CERS4 (ceramide synthase 4)
- CFH (complement factor H)
- CHMP1B (charged multivesicular body protein 1B)
- CHRDL1 (chordin like 1)
- CILP (cartilage intermediate layer protein)
- CLCN7 (Cl-/H+ antiporter 7)
- CLN5 (CLN5 lysosomal BMP synthase)
- CPA2 (carboxypeptidase A2)
- CPD (carboxypeptidase D)
- CRADD (CARD and death domain containing adaptor protein)
- CRAT (carnitine O-acetyltransferase)
- CRTC3 (CREB regulated transcription coactivator 3)
- CRY2 (cryptochrome circadian regulator 2)
- CTBP2 (C-terminal binding protein 2)
- CTRB2 (chymotrypsinogen B2)
- DCAF11 (DDB1 and CUL4 associated factor 11)
- DHX9 (DExH-box helicase 9)
- DLGAP1 (DLG associated protein 1)
- DLGAP4 (DLG associated protein 4)
- DNAI2 (dynein axonemal intermediate chain 2)
- DNAJA2 (DnaJ heat shock protein family (Hsp40) member A2)
- DNMT3L (DNA methyltransferase 3 like)
- DPM2 (dolichyl-phosphate mannosyltransferase subunit 2, regulatory)
- DPYSL4 (dihydropyrimidinase like 4)
- DSG2 (desmoglein 2)
- EDN2 (endothelin 2)
- EIF3M (eukaryotic translation initiation factor 3 subunit M)
- EP400 (E1A binding protein p400)
- FAAP100 (FA core complex associated protein 100)
- FAIM (Fas apoptotic inhibitory molecule)
- FAM222B (family with sequence similarity 222 member B)
- FBXL12 (F-box and leucine rich repeat protein 12)
- FLJ42627 (uncharacterized LOC645644)
- FPGS (folylpolyglutamate synthase)
- FSCN1 (fascin actin-bundling protein 1)
- GAPDH (glyceraldehyde-3-phosphate dehydrogenase)
- GHR (growth hormone receptor)
- GNB5 (G protein subunit beta 5)
- GNL3L (G protein nucleolar 3 like)
- GOLGA1 (golgin A1)
- GRID2 (glutamate ionotropic receptor delta type subunit 2)
- GRN (granulin precursor)
- GTF2H3 (general transcription factor IIH subunit 3)
- GYPA (glycophorin A (MNS blood group))
- GYS1 (glycogen synthase 1)
- HEMK1 (HemK methyltransferase 1, mitochondrial release factors N(5)-glutamine)
- HNF4G (hepatocyte nuclear factor 4 gamma)
- HNRNPAB (heterogeneous nuclear ribonucleoprotein A/B)
- HSD17B11 (hydroxysteroid 17-beta dehydrogenase 11)
- HSPG2 (heparan sulfate proteoglycan 2)
- HTR5A (5-hydroxytryptamine receptor 5A)
- IL22RA1 (interleukin 22 receptor subunit alpha 1)
- INTS3 (integrator complex subunit 3)
- JPT2 (Jupiter microtubule associated homolog 2)
- KIF2C (kinesin family member 2C)
- KLHL21 (kelch like family member 21)
- MAIP1 (matrix AAA peptidase interacting protein 1)
- MVB12B (multivesicular body subunit 12B)
- NARS1 (asparaginyl-tRNA synthetase 1)
- NAXD (NAD(P)HX dehydratase)
- NFATC3 (nuclear factor of activated T cells 3)
- NKAPD1 (NKAP domain containing 1)
- NOTCH1 (notch receptor 1)
- OR2B2 (olfactory receptor family 2 subfamily B member 2)
- PAX4 (paired box 4)
- PECR (peroxisomal trans-2-enoyl-CoA reductase)
- PGGHG (protein-glucosylgalactosylhydroxylysine glucosidase)
- PKP3 (plakophilin 3)
- PLCE1 (phospholipase C epsilon 1)
- PLS1 (plastin 1)
- PPIL2 (peptidylprolyl isomerase like 2)
- PRCP (prolylcarboxypeptidase)
- PSIP1 (PC4 and SRSF1 interacting protein 1)
- PSMB8 (proteasome 20S subunit beta 8)
- PTGDR (prostaglandin D2 receptor)
- PTK2B (protein tyrosine kinase 2 beta)
- RAD51C (RAD51 paralog C)
- RAP1GAP (RAP1 GTPase activating protein)
- RBMX (RNA binding motif protein X-linked)
- SNCA (synuclein alpha)
- SPDL1 (spindle apparatus coiled-coil protein 1)
- STIMATE (STIM activating enhancer)
- STX1A (syntaxin 1A)
- TCP11L1 (t-complex 11 like 1)
- UBQLN2 (ubiquilin 2)
- UGDH (UDP-glucose 6-dehydrogenase)
- XK (X-linked Kx blood group antigen, Kell and VPS13A binding protein)

Down-regulated or lower (32):
ABHD2, ACAA1, BHLHE40, BMP1, CBX6, CD86, CDC42, COX7A2, CYP2A7P1, DTNA, EVA1B, FHL1, GABRQ, H3-3B, HAVCR1, KYAT3, MAPKAPK2, MRPS2, NRAS, ODR4, OR10J1, OXCT1, P4HA2, PAICS, PYY,
RPN1, SNTB2, TMEM242, ZMYM2, ZNF232, ZNF787, ZNHIT3

Gene set: CPC009 PC3 24H-BRD-K52321331-10.0
